Gene set: A549 GSK1070916 10UM 24H
Species: Homo sapiens
Database: Enrichr library Sciplex Drug Perturbation Signatures 2025
Set type: genes differentially expressed after treatment with a drug or compound
Resource: https://jaspar.elixir.no/

Up-regulated or higher (500):
ALDH3A1, FOXRED2, SREBF1, CDPF1, RAB10, SQLE, RPLP0, GIPC1, YWHAB, ACYP2, PHLDA1, LOC112694756, PARVA, CPOX, GNAS, GLIS3, DBI, IGFBP4, KIF16B, FER, AKR1C2, MMAB, SIRT2, IMMP2L, RPS20,
M6PR, CTSA, DENND4C, RPS14, CSNK1A1, TSC22D1, SLC35E3, SLC17A5, LDAH, AP1M2, RPL23, RPL37A, ABCG2, IGF1R, ABTB3, ABHD3, RPS7, TRAPPC1, POFUT3, AMIGO2, TERF2, PAPPA, NBDY, FAM193A, WDFY1,
CSNK1G1, MVD, EGFL7, MBTPS1, NEO1, GALNT11, GCLM, DDX49, TBC1D4, RPL39, RPS11, ALDH3B1, XIAP, EEF1A1, THSD7A, S100A6, AP1G1, LXN, POLR2L, RPL27A, TAPBP, SCD, ZBTB44, MGST1, PYGB,
FXYD5, AHCYL2, ATP6V0A1, UCHL1, OSBPL2, SLC45A4, MYO9A, TMBIM6, INHBB, BRD2, MYOF, MRPS18A, YY1, TRIP4, RPS12, GAPDH, CYP4F3, STAT6, PRPSAP2, IGF2R, KYNU, UBL4A, TACO1, UVRAG, RPL30,
NUCB1, SCARB1, TRMT112, MUSK, FLVCR1, NOP53, GIGYF2, EEIG1, PHLDA3, MFSD6, RPL18, SLC38A7, ATXN1, GRN, TRIB3, BAX, ADCY9, LITAF, HMGA1, TNFSF9, HSD17B14, SLC25A1, RPS6, PARM1, TMEM156,
RPS17, SQSTM1, VAT1, GCNT3, SOAT2, TUT7, RPLP2, RPL28, AGFG1, ZZZ3, NOTCH3, FDPS, NECAB2, HECW1, H6PD, GM2A, CEBPZOS, ACSL4, EIF4G3, ERC1, ARHGAP9, CTDSPL, KRR1, EEF2, GPX2,
GNAQ, TNKS, GPD2, ACVR1, KMT2C, WNT7B, FDFT1, MAVS, ALCAM, HDLBP, CNNM2, GPC1, CHKA, UBXN1, TKT, HEXA, EPB41, PHF14, TOB1, TXN2, ACSL3, RPS29, ENO1, COXFA4, TFRC,
LAMTOR2, COX8A, HNRNPC, SLC2A6, FBXO22, H1-10, TTBK2, GGCX, CHORDC1, IKBIP, TRAPPC6A, ZNF280C, MRPS23, IMMT, ABCC1, ALDH1A1, RABEP1, ATP1B1, RTN4, SMIM14, CTSD, BCOR, VCP, LRRC58, KRT8,
RAB2A, RDH10, PCYOX1, DSTN, GSTP1, DOP1B, RPS27A, ASCC3, PRPF8, ACTN4, ARSD, VKORC1L1, ADAM9, ACBD6, RTN4RL2, TM7SF2, SNX8, HIF1A, KLHL24, HMGCS1, HELZ, RPL7A, PSMD4, HKDC1, SMARCC1,
PALLD, PUS1, FADS2, SNTB1, ASPH, SYNE2, CYP20A1, LMAN2, EIF4G2, TNRC18, CREG1, AKR1C1, PERP, RPLP1, MGAT5, ACLY, KANTR, EGFR, MRNIP, IDI1, EPHX1, ERC2, SERF2, ACTG1, PTPN14,
RPS27, NAT8, DDIT4, HEATR5A, BSG, SLFN5, PTGES3, TFPI, ERN1, FTL, LGALS3BP, EPB41L4A, ALDH2, RPL35A, PHGDH, ZNF235, ITFG2, APRT, VPS41, NAGLU, GNG12, UBTF, ACSS2, ATP6V1A, SETD2,
MLXIP, VPS13C, RNF115, IDH1, APLP2, PTPRM, CD81, SKIC3, OPA3, LRP1B, KANSL1L, RPS9, TM4SF1, ALDH3A2, MAP1B, ELOVL6, PFN1, HEXB, KIAA0319, AHNAK2, EIF3H, KRCC1, LAMA5, SERP1, EXOC6B,
LAMP1, SPTSSA, CLCN6, SOX12, ARMH1, COX20, RPS4X, RPL5, CYB5B, ATP2A2, RPS24, PCDHB16, DHCR7, FNDC3A, CLTC, XPC, HSPA5, NPC2, CAVIN1, PLCD3, TPT1, NRCAM, LPIN1, PLK2, EMC10,
RPL12, RTN3, MSMO1, NQO1, CD63, DHRS3, ATP6V1H, GNPDA1, UBE2H, SARS2, RPL10A, RPS5, RPL19, PANK3, RICTOR, SESN1, MTHFR, ITGB5, ZFYVE16, S100A4, FGG, JAK1, MVP, PPP1R12A, NLK,
PHF20L1, CYFIP2, RPL13A, VDAC2, FAT1, THSD4, HMGCR, GNS, TNFRSF10B, FTCDNL1, GDE1, PNKD, SFTPA2, KLHL5, RHOQ, ITPRIPL2, ARHGAP21, INSIG1, MED15, TFCP2, STX3, EIF2AK4, NDUFB11, SLC7A11, CFDP1,
PM20D1, ZNF217, SECISBP2L, TRIM37, CA12, RPL4, RPS18, FAM234A, SET, HADHA, ATP5F1B, RPS3, NFE2L2, FASN, CDV3, FTH1, ALDOC, CCND3, SEMA3A, CUL4B, RPS2, RAPH1, SKAP2, PNRC1, PRXL2A,
DNM3, OPN3, MAP2K2, AKR1A1, CTSL, GNAI1, MPHOSPH8, ELOF1, C1S, PPM1H, SCAND1, SYT1, GULP1, NAMPT, RBCK1, UBA52, LYRM2, GXYLT1, AARS1, GSK3B, CLU, CXCL5, LDLR, UBE2B, CP,
MSI2, TM9SF3, RPS15A, SLC38A6, ASTN2, RARB, LARP1, RPL37, SEC62, SLC35E1, YARS1, RSL24D1, MRPL13, PRDX1, DCAF11, TOP2B, AFF1, HERC4, PREPL, JADE1, AKR1C3, RALGAPA2, RPS19, AMBRA1, LIMCH1,
ALKBH5, MLPH, COQ8B, UBB, CANX, GCLC, NIN, CEACAM6, SYNM, CCDC43, CXXC1, RBM47, NFAT5, GPR137, ZER1, N4BP2L2, DUSP3, GNA13, ANXA7, TXNRD1, FLII, CTSB, PDK4, FDXR, FTO,
PRNP, ATF4, ITM2B, TP53I3, RACK1, LARP4, GRINA, RPL31, LAMP2, HSD17B12, MAN2A1, COX6A1, PTEN, PIK3C2A, CASK, GSTZ1, MDM2, RPL15, RPS8, TMEM126B, NEK8, CALM1, RPS27L, TAF3, CDIPT

Down-regulated or lower (500):
PTGR1, NEB, FANCC, CTDSPL2, KCNT2, GRAMD1A, CPPED1, BRD4, KRT18, RGS3, FBXO17, PDIA4, LBR, CLIP1, NECTIN2, UBE2K, CASP8AP2, HSD17B11, USP3, PRKDC, PLA2G4A, YWHAE, BRIP1, CEP170, ARHGAP26,
PON2, FMNL2, TACC1, CMSS1, TET3, ZMYM2, ZNF638, KPNA1, FOSL1, ATG7, TPM4, MBTD1, ANXA2, RASAL2, ABCC5, SLC25A37, PHACTR4, BRAF, METTL16, NINL, STAG2, MGLL, NHS, JMJD1C, ROCK2,
USP34, NCOA2, TNS3, AOPEP, TBC1D8, PROS1, NLN, ERBIN, CTCF, NCOA3, POTEF, SLC7A5, PRC1, R3HDM1, PACS1, WWC1, RAD9A, PTPRK, R3HDM2, CPLX2, KIF1B, SLC35F3, OSBPL10, SPIDR, YWHAZ,
MARK3, AGPS, ARPP19, ARHGAP11B, EDF1, CCNT2, ATXN2, FAM168B, RAP1B, ELF2, AKT3, CDK5RAP2, MMS22L, DOCK5, RBBP8, NOP58, ZMAT4, HELLS, MUC5B, SLC12A2, PLOD2, MIS18BP1, PUM3, PDXDC1, PPP2R5E,
MGST3, RREB1, DZANK1, CEP112, ZNRF3, BAZ2A, FZR1, OLA1, PLD5, ARID2, MYADM, TPX2, RBFOX2, TUBD1, PAQR5, CUX1, ARID1B, YWHAQ, CTBP2, AKAP13, ATAD5, KMT2E, PTPRF, COA1, TCERG1,
LGR4, BAIAP2L1, PICALM, TRAF3, CMIP, NCAPG2, KIF4A, SAE1, SRBD1, SNAP25, CENPF, ARIH1, RPAP2, BORCS5, MAP4, CLASP2, CUEDC1, PROC, TBL1X, MYO19, HSP90AA1, DNAJC22, SERPINE1, FANCI, FAM13A,
CEMIP2, GINS1, ABL2, KPNB1, TMTC2, LDLRAD3, TMOD3, CACNA2D1, BIRC6, UACA, CNOT10, ARMC9, PTPRJ, NETO2, PMEPA1, DLG5, NUMB, ASXL1, SLIT3, NQO2, EFNA5, ZBTB20, ZFHX3, MTA3, TBL1XR1,
SEMA3C, HSP90B1, GCNT2, GBE1, ANKRD11, CSTPP1, NCOA6, SHANK2, BMPR1B, SEPTIN9, TP63, PDE3A, DIAPH1, YEATS2, SPAG9, TUBA1B, NOSTRIN, MPG, CAPNS1, RNF145, MCU, RAB3GAP2, PRRC2C, ST6GAL2, BICD1,
MAGI3, PDE4D, DDX10, RC3H1, RPL7L1, INPP4B, LRCH1, NTRK3, TSPAN14, LIMS1, BBX, ZCCHC7, NR6A1, PLCB4, ARHGEF3, ZNF644, SIMC1, SPATS2, NCAPD2, NUP107, BRCA1, MIA2, TULP4, DUSP16, FHIT,
ATAD2, FAM107B, SPINT2, CLASP1, PDE4B, WWTR1, SLC3A2, PUS7, RHPN2, UBE2O, ENAH, KRT81, MKLN1, EML4, IGF2BP3, CRK, CNKSR3, ITGB1, KRT7, GRAMD1B, BMPR1A, EHBP1, GPATCH8, RANBP17, WDR62,
RNASE12, ANKRD44, MCM8, GALNT15, SETD5, SLTM, PLEKHA5, PPP6R3, ECT2, LPP, IGSF11, UBE2E2, CDK12, MITF, PLEC, PTPN4, ANKRD17, BRI3BP, ACOD1, IQGAP2, RBM15, RNF111, AHI1, PALS2, ASAP1,
HACD2, CACNA1D, ITGB3BP, EZR, SUMF1, DST, NT5C3A, TLK1, EFL1, MAST2, KIF14, ABTB2, MAP3K21, COBL, CNTNAP3B, AGO2, CSGALNACT1, MELK, ANXA1, PSD3, CERS6, MED12, SOS2, PRICKLE2, UBE3C,
IGF2BP1, SIPA1L3, ARID4B, IPO7, CREBBP, SRSF4, SLC22A3, TGOLN2, TM4SF4, WTAP, PAFAH1B1, MKI67, PTPN12, HNRNPD, DEPDC1B, EIF5AL1, UPF2, PRKCA, FLNA, DDX56, ATE1, CHD7, FILIP1, HIPK2, MLLT3,
SGO2, DOCK10, SP3, HNRNPUL1, GMDS, ABCC3, VSIG10, RBM39, PPP4R2, CAMK1D, HIBADH, XPO1, CSE1L, FUS, SIK3, MACROD2, ERRFI1, POLK, PUM1, CTPS2, PAN3, SRPK1, GRB2, CSNK2A2, REPS1,
FCGBP, GNE, CSPP1, RND1, GTF2IRD1, TMEM120B, AP3B1, GDNF, THADA, SNRNP200, BICC1, DLGAP4, CHD9, POLA1, EPN2, CDK6, KANSL1, GPC6, SMG6, SCAPER, PPP1R21, DOCK9, VPS53, SUCLG2, TRRAP,
EVA1C, AGAP1, ARHGEF28, SLCO3A1, SEC11A, WDR44, CKAP4, DENND5B, DAPK1, PATJ, PKP4, KATNBL1, ABCC4, SBF2, NHP2, CNKSR2, TOP2A, AKR1B10, PPM1G, PHACTR2, G3BP1, PCSK5, FRMD3, SNRPB, ACACA,
PLEKHA7, TOP6BL, TACC2, S100A10, WWOX, PBX1, FAF2, SMC4, ELMO1, RAB7A, CYP24A1, DCBLD2, ASPM, CKAP5, CEP128, ADAMTS10, PTK2, MCM4, VPS54, GPRC5A, CNTN1, COP1, ARRB1, FAF1, SPATA17,
EIF2AK2, AKAP8, KIF13A, SH3RF2, FAM168A, NEDD4, PLIN4, MTUS1, RNF43, KIF11, KDM2A, PCSK6, MYO5C, ASH1L, TBC1D22A, MYO1E, DHDDS, AKAP12, MAP3K5, MAML3, TOM1L2, FGD4, BCAS3, LMNA, NRF1,
PLAUR, TEAD1, KAT6B, SCLT1, TMEM181, ARL15, SERPINA2, KIF18B, GEN1, PDE10A, LCLAT1, KNTC1, NUP155, TCF12, PER2, RBL1, CLIP2, EXT1, HIP1, PCDH9, GTSE1, TUBB, SPECC1, AKAP10, MED13L,
CNNM1, PTGES2, MRTFA, COPS3, PARD3, ZNF609, DIAPH2, TCF7L2, FOXP1, TGFB2, FN1, RAD54L2, USP37, NFIA, CRIM1, CAPZB, PPP1R9A, NUP98, UBE2D2, SIPA1L1, CAMKMT, ITGAV, SKIL, SEC23A, DIAPH3
